Organism: Homo sapiens
Source: Enrichr library LINCS L1000 Chem Pert
Set type: genes differentially expressed after treatment with a drug or compound
Resource: https://clue.io/

Up-regulated or higher (12):
PRAMEF11 FKBP1A SOX11 NFIB INHBE IFNAR1 CTBS TIMM9 DTNA HAVCR1 IL6 SPDL1

Down-regulated or lower (16):
DSG2, STXBP1, HEATR1, AGBL5, DYRK1B, CHP2, APOC4, RAB27A, BRCA2, ASGR2, DPT, CEP72, LOC644450, ATXN10, BTN3A1, HLA-DRA

Set: CPC005 VCAP 24H-methoxsalen-10.0
